Organism: Homo sapiens
Source: Harmonizome dataset CM4AI KOLF21J CRISPRi Gene Perturbation Atlas
Set type: gene perturbation
Association: gene-gene perturbation associations by differential expression of gene A following perturbation of gene B
Measurement: gene expression by RNA-seq

Increased expression (510):
BSDC1, TMEM8B, NNAT, CABLES2, RP9, IL18BP, FDXR, DCAF5, IQCH, GPR137, TUT1, ASB8, ZNF641, DMWD, OLFML2B, CHRNA5, PHF19, ZNF225, ZDHHC22, UTF1, ZNF420, RPS27, DUSP14, HSPA1B, VPS37D,
WTIP, DACT2, ZNF747, CERCAM, KIRREL3, CAMK1, CABP1, TMEM145, TIPARP, SLC25A14, NEK5, ZHX1, NAIF1, CTCFL, CGREF1, MTFR1L, ZNF319, CDC25B, ZNF546, SEMA3F, BTN2A2, ZNF707, TIFA, REEP4, DDX43,
ZNF672, TUFT1, CHST12, BCL2L11, CPXM1, ARHGAP11B, HYDIN, BICDL2, C10orf88, HACD4, ZNF233, CFAP210, GPR108, CDC42EP5, MAP1LC3B2, ADCY10, CMTR2, CHST14, RWDD2A, USP19, MANEAL, BOLA1, MTUS2, MYLIP, RFNG,
CENPS, ZNF205, RAB9B, NECAB2, MAPRE3, PLCXD3, WDR88, BNIPL, DUS3L, GPR162, RDH12, METRNL, C1orf141, TAS2R30, PITPNM1, C2orf80, ZNF746, NTRK3, FAM89B, HNF4G, ELAC1, TBC1D8B, AKAP5, C16orf95, KCNE3,
TRIM45, VPS41, HRH3, ECT2L, RPUSD1, CSRP1, MROH6, RPS6KA4, ATG2A, PTGER1, AKR1C1, TMEM175, CDKN2D, TMEM191C, EHHADH, DUSP19, TNFSF12, CD300A, SIRT6, FAM3A, MTTP, FAM86B1, NUDT8, MEF2D, CFAP410,
SLC16A6, SLC15A2, KCNJ3, DCUN1D3, GPR27, ANKRD18A, CCDC85A, BAAT, KHNYN, GSG1, SOX10, POPDC1, TMEM176A, FAM194C, PLIN5, CXCL2, C1orf116, RITA1, CEP19, PMFBP1, ZNF189, ARHGEF16, RTN2, VDR, SUV39H1,
EGFL8, ZNF597, NEDD4, FKBPL, BEND6, ALDOA, ELFN1, CES4A, ACAP3, NIBAN2, RUSF1, ELAPOR1, PNMA8B, CRYBG2, CLDN12, FAM185A, PROX1, TFF3, TMPRSS2, ABCC10, SLC1A6, FMO4, ELOVL2, SEMA4A, SCN4B,
ZNF223, HTRA2, ARSL, PRXL2B, GGTA1, NPIPB2, CFAP73, H4C4, TMEM238L, PVALEF, IFT70B, TMT1A, SYT15B, B4GAT1-DT, STRIT1, SMIM47, CFAP92, TSBP1, FAAP24, SMIM38, H2BC12, NOTCH2NLA, H2AC13, MATCAP2, CFAP77,
LRATD1, WASHC1, DNAI3, H4C9, AKAP19, TRIM34, MOSPD3, ARHGAP4, OVOL1, CATSPER1, PTP4A1, HEMK1, DSCAML1, CXCL16, HCN3, MTMR6, PPIL6, ZNF574, COL6A3, POMZP3, E2F2, ZNF432, RAB42, RNASE4, CCDC81,
DDX60L, PLCXD2, PTPRF, DMP1, LRWD1, GAS1, KCNAB3, UBXN8, TFEB, PP2D1, SRPX, TAS1R1, MGLL, LRRC73, ZNF688, CNTN5, GPSM3, ATP4A, SPATA21, DOK5, ST3GAL5, SLC10A1, SMIM10L2A, LEF1, SCIMP,
BBS10, PRR19, PLEKHD1, OSCP1, RASAL1, CRACR2A, FOXI3, CASP10, NBPF10, HUS1B, KLRB1, C11orf98, SATL1, RABGGTA, PLA2R1, AP4B1, PLAT, ZC3H10, RAB40A, PAMR1, PALM, CRYBB1, PDE2A, SLC29A4, SLC29A3,
CD248, CREG2, TAF7L, HTR1A, SCX, RARA, CDHR1, HOGA1, SMKR1, RFX4, EVC2, WFIKKN1, SKAP1, HS3ST1, ZNHIT2, CLK3, ONECUT1, HSF5, TRIM25, KMO, ECE2, KEL, ACBD4, HHAT, ACRV1,
ATP6V0A4, GAL3ST1, IL17REL, TMEM109, DACT1, APOH, APBA3, C8orf58, FAM47E, ART3, DHRS11, EFCAB12, AIF1, FLRT1, LYPD1, CALCOCO1, NCOA3, ERF, SCN1B, HIGD2B, RBPJL, EAF2, RAB6B, UPK2, HLA-DQB1,
CCDC175, SLC17A9, LRRN4, CNR1, CDC42EP1, ZNF416, ZNF414, RASA3, ARTN, TYMP, TEX11, NTF3, TP53I11, P2RX3, MATN4, MRI1, ALKBH3, SERPINA5, APBB1IP, NDNF, RELT, LRRC14, LRRC19, SDR42E2, NDE1,
THEMIS2, ANKRD53, UBALD2, AP5B1, MXRA8, ALDH5A1, ABCB5, LRP2, HSD17B3, KCTD4, CELSR2, SNAI1, SLCO6A1, KCNH3, EXOC7, ZNF768, GAD1, OSMR, BIVM, EIF3C, ADM5, VWC2, FAM110C, VSIG10L, APOL2,
GORASP1, CCDC167, SNX11, DNAH5, TCF19, TMEM81, ZFP37, MKS1, COL12A1, ICAM1, GREM2, NEFH, SLFN5, PLCE1, MAFA, GRIK3, CHP2, RHOB, TTC31, CHRNB2, GREB1L, CASR, BRICD5, SLITRK1, PAQR4,
HEPHL1, EPO, C5AR1, LEMD1, ACKR3, SLC24A5, ANKRD37, TMEM129, LRRIQ1, ANKRD35, ZNF382, CCDC33, MRO, SLC43A2, RHBDF2, SPR, PTCHD4, ASGR1, JUN, PGBD4, MPI, SUPT7L, KIF26A, BDNF, IL6R,
LMBRD2, ARMCX5, MMP2, HHIPL2, SIAH1, TOMM7, GDPD1, APOLD1, PSEN2, COG8, ANKRD28, PHF21B, IARS1, PLCG1, HIF1AN, SOX3, SPRY3, MED8, KAT2A, NADK, BCAT2, KAT14, FAM229B, SZT2, ZNF280C,
NEU3, FYCO1, AP1M1, PQBP1, TMEM126A, VIPR1, ARHGEF4, NSDHL, TMEM179B, ATP8A2, AFAP1L2, EFCAB10, RAPGEFL1, LMBR1L, PACSIN1, SAXO1, ZFP64, PCDH11X, RBPMS, DICER1, BUD23, MRPL55, MAP2K3, CENPF, ZNF146,
LSG1, RNF216, ERCC3, UBLCP1, ARMH3, RBFOX1, PRKAR2B, ARPC4, ANKLE2, ZMIZ1, SSR2, RNF4, SNRPA1, WDR70, CKS1B, ASAP1, HNRNPAB, USP25, REV3L, NTPCR, GTF2IRD1, RRAGD, TIMM13, GIGYF2, RPAP1,
TECPR2, NCOA5, NDUFS4, LAPTM4B, ARL6IP1, PRICKLE1, PHF23, PHF21A, ABL1, CMC1

Decreased expression (279):
GPR180 EMC1 ZNF134 LRP12 KATNA1 SLC38A12 LLGL2 FAM53C DENND4B CCDC7 PLEKHM2 BRPF3 LAD1 TMEM54 MGST2 NOL6 ACOX3 TMC7 ZNF579 SLC25A18 TIPE3 CCDC127 DLL3 F12 COCH
ZBTB14 CRYM MCF2L CFL2 ZNF646 IAH1 C14orf132 HEATR4 VEGFC ZNF891 ANKRD42 TUBE1 KIF26B ZNF433 ZNF737 COMTD1 FAM227A POLH SPAG17 CDK5R1 ANKRD18B LRCH4 H2BC10 GZF1 NBPF14
NRIP2 TEX14 FAM111B HERC3 BPNT1 TMEM254 FKBP9 ZNF513 GTF2IRD2 TTC23L STAT2 ZNF526 PDP2 EGR1 COPG1 TSEN54 CLBA1 NEMP2 MAPK7 MINDY3 KIF24 USE1 DENND2C CNGB3 SLC48A1
SACK1D LAMC2 ALG2 TYW3 ATP5PB EIF2AK3 EMC3 METTL25 ANKH MICAL3 GTF2H1 COMMD9 ATAT1 AIDA CPE GSTO2 LRBA GYG2 LRRC8A GFOD2 COX11 LRAT TIMM9 ZNF66 HEXIM1
SMG7 EHMT2 MRPS30 SPINT1 KLHL18 MATR3 ALS2 CNOT6L CINP TJAP1 SLC35A5 ZNF614 TTC7A MSRB1 CC2D2A TM2D3 C3orf38 PIP5K1B ZNF793 SGTA PSMF1 ATF6 DCTPP1 CASP8AP2 TMEM248
DOLK STRIP2 LMCD1 AAMP HDDC3 MAP3K8 FN3KRP GATC FNDC3A PRRG1 UNC13B ST6GAL1 VPS35 KLHL42 NUDT15 WDR1 VPS25 GNG7 TBK1 GRSF1 PSMD11 BMERB1 PSIP1 PLEKHA7 WDR26
HMGCS1 GOLGA7 CHMP4B RCAN2 BRD8 DNAJC3 WASHC5 ZNF292 GPCPD1 MZT1 UBE2D1 NXN ZNF394 HECA DUSP7 ITPRIP ASF1A CC2D1A SCGB2B2 ATG2B MMACHC LPAR1 EOGT TRMT13 STXBP2
CHST6 TXNRD3 ALKBH2 MAN2B1 LAMP2 FEM1A SLC12A8 B3GNT5 BRD3OS ALKAL2 RXRA NKAIN2 DPH6 NAPA INPP5F UCHL1 PRDM4 APH1A FBN3 ATG4C WDR43 MRPL47 CEP76 PRDM14 ORAI1
RING1 VPS37B DAZL EML1 GABRA5 CHMP7 RGL2 HSD17B7 SEMA6C SLIT3 MRM3 OSGEPL1 SERPINB9 CPXM2 TMEM80 TTC3 CITED2 PILRB ZNF730 EIF4G1 KIF11 ADIPOR1 UGCG CFDP1 PDLIM1
RFC4 MTMR2 POGK ABTB2 LAMTOR3 L3MBTL4 PARVB SPTSSB TASOR2 CRACR2B TRIM62 EPM2A ARHGAP1 ST3GAL6 PCNP RBBP7 NHP2 KCTD3 FUCA2 PMM2 LYPLAL1 LCOR MDFIC PGGT1B DCAF12
GABRA3 WBP1 RHOXF1 RNASET2 ZNF235 PTPRK DHX36 PIBF1 TTC17 KLF7 UBL5 KLC1 IGSF3 SGCB KIF21B UNKL TET3 SMARCC1 SCN8A NCALD PSMB6 RIGI B4GALT3 IFT172 CYBRD1
UEVLD METTL15 COPB2 POFUT3

Gene set: PPM1D
protein phosphatase, Mg2+/Mn2+ dependent, 1D. The protein encoded by this gene is a member of the PP2C family of Ser/Thr protein phosphatases. PP2C family members are known to be negative regulators of cell stress response pathways. The expression of this gene is induced in a p53-dependent manner in response to various environmental stresses. While being induced by tumor suppressor protein TP53/p53, this phosphatase negatively regulates the activity of p38 MAP kinase, MAPK/p38, through which it reduces the phosphorylation of p53, and in turn suppresses p53-mediated transcription and apoptosis. This phosphatase thus mediates a feedback regulation of p38-p53 signaling that contributes to growth inhibition and the suppression of stress induced apoptosis. This gene is located in a chromosomal region known to be amplified in breast cancer. The amplification of this gene has been detected in both breast cancer cell line and primary breast tumors, which suggests a role of this gene in cancer development. [provided by RefSeq, Jul 2008] (NCBI Entrez Gene Database, 8493)
